Organism: Mus musculus
Source: Enrichr library SysMyo Muscle Gene Sets
Set type: genes differentially expressed in disease samples or models against controls
Resource: http://sys-myo.rhcloud.com/

Up-regulated or higher (46):
Mdrl, Rbis, 2610306M01Rik, Azi2, Myl12a, Gm26532, Prmt1, Airn, Snhg6, Trit1, Cpeb1, Myh3, 2410006H16Rik, Prkra, Uchl1, Nmrk2, Tceal7, Eef2, Tstd2, Mgp, Spag7, Ssu72, Rexo4, Apobec2, Nqo1,
Zfp696, Dapk2, Snord104, Alg14, Igsf1, Fbxl4, Ccdc122, Rpl14, Zdhhc4, Ddx52, Snhg8, Trmt10a, Rpl12, Gprasp1, 1700096K18Rik, Slc47a1, Klf10, RP23-449F12.8, Tbc1d7, Rpl15, Rpl5

Gene set: MGS891 Murine age4wk soleus hex 6 phosph dehydrogenase KO v WT GSE10347
Study: GSE10347
